# Fibrosis of lung (disorder) DOID-3770 mouse GSE43695 sample 631

Organism: Mus musculus
Source: Enrichr library Disease Perturbations from GEO
Set type: genes differentially expressed in disease samples or models against controls
Resource: http://www.ncbi.nlm.nih.gov/geo/

Up-regulated or higher (242):
Pamr1, C1qtnf2, Arhgap40, S100g, Igkv4-80, Ccl28, Hk3, Fbp2, Khdc1a, Clca1, Adam23, Zfp791, Fhl5, Nrcam, Tfe3, Adipoq, LOC435333, Trgv4, Pcdhb9, Cuedc1, Tmod4, Ift70b, G530011O06Rik, Il4i1, Ly6i,
Cd59b, Nphs2, Ros1, Nos2, Clstn2, Dnase2a, Zfp141, Il1rl1, H2-T24, Mir568, Zfp983, Vmn1r201, Igkv6-20, Bmp5, Tlcd2, H2-Ea, Tlr6, Fabp1, Scn3a, Fabp4, Klk13, Eda2r, Sycp1, Hs6st3, Myh7,
Igkv8-19, Greb1, Sprr2i, Chrdl1, Uprt, Igkv19-93, H60b, Ocel1, Ddc, Olfml2b, Zfp459, Trim12a, Trim30d, Baiap2l1, Ccnyl1, Tmed6, Plin1, Mest, Pm20d1, Zfp51, Tc2n, Mmrn1, Ptpn4, Smpx, Tff2,
Sfrp1, Prb1b, P4ha3, Snord38a, Lgi2, Tex19.1, Igkv4-59, Gatm, Reg3g, Nrxn1, Egln3, Guca1a, Mboat2, Impdh2, Pi15, Kcne3, Tmem267, Mettl21e, Pcdhb18, Ecm2, Naalad2, Cttnbp2, Gvin-ps6, Snord52, Serpina1c,
Cldn1, Tubb3, Pgm5, Hibadh, Abca17, Bmp2, Ccl20, B3galt2, Ccr1, Pde4d, Gm16498, Ncr1, Atp10d, Klk1b11, Ltf, Igkv6-15, Igf1, Orm1, 5730471H19Rik, P2ry14, Rarres1, Fbp1, Ighg3, Tnfrsf17, Edil3,
Lypd4, Hhip, Rny1, Ifi202b, Agr2, Erdr1x, Cytl1, Snord1b, Mir1839, Snord58b, Igkv9-120, Saa3, Gbp2b, Ccdc122, Cxcl13, Cemip, BC107364, Ptgfr, Cpn1, Zim1, Clmp, Ociad2, Muc5ac, Steap4, Akr1c19,
Cd59a, Ppwd1, Cyp1a1, Muc5b, Abhd1, Ngp, Sycp3, Pcdhb10, Flt3, Usp9y, Ifit3b, Bdkrb2, Kazald1, Klrb1b, Atp1a4, Igkv5-43, Gpr141b, Klri1, Chst8, Scn3b, Fcamr, Vmn2r78, Zfp617, Tecrl, Snord53,
Igkc, Lum, Tubb6, Gm10509, Ccdc85a, Ca3, Ifi208, Retn, Xlr, Tnfrsf10b, C77370, Pglyrp1, Cfd, Sv2c, Zfp868, Zdhhc2, Pigr, Ndn, Igk-V1, Daam2, Ankrd55, Cd177, Atp13a4, Cftr, Cyp2e1,
Nobox, Slc7a11, Igkv4-68, Gfra2, Veph1, Cyp2a22, Gp2, CLCA4, Wfdc18, Serpina1b, Inpp4b, Saa4, Ighv3-6, Sptssb, Il1a, Snca, Ccdc149, Aoc3, Pdk4, Mir133a-1, Retnlg, Alpl, Zfp317, Igkv10-96, 1700048O20Rik,
Prelid2, Vnn1, Itih4, Klhl4, H2bc18, Tspan6, Slco1a5, Or4c104, Macroh2a2, Adck1, Fgfbp1, Ctse, Zfp229, Serpinb12, Slitrk6, Aspn, Ccl8

Down-regulated or lower (358):
1700091H14Rik, 2610042L04Rik, 4921509C19Rik, 4930433I11Rik, 4930449I24Rik, 4930466F19Rik, 4930555G01Rik, 4930578G10Rik, 4933409K07Rik, 5031410I06Rik, 5830417I10Rik, 7330403C04Rik, Acaa1a, Adam28, Adamdec1, Adgre4, Agr3, Ahsp, Alb, Alyreffm9, Amy2a4, Amy2a5, Aoc1l3, Apoc2, Asah1,
Atf3, Azgp1, B3gnt3, B930036N10Rik, BB287469, BC018473, BC026585, BC049692, BC061237, Bpifa1, Btbd35f12, Btbd35f2, Btbd35f5, C87414, C87977, Calml4, Ccl17, Ccl19, Ccl21f, Ccl27al, Ccl5, Ccn1, Cd300e, Cd300ld, Cd300ld5,
Cd300lg, Cda, Cdhr3, Chil3, Chst4, Cldn34c1, Clec4a1, Clec4e, Cnga2, Cntn1, Col4a6, Crnde, Cst8, Cxcl9, Cyp26b1, Cyp4f18, D830030K20Rik, D930020B18Rik, Defa17, Defa23, Defa24, Defa28, Defa3, Defa30, Defa32,
Defa35, Defa37, Defa38, Defa6, Disp2, Drc12, Eif1ad4, Eif1ad6, Fanca, Fmo3, Fn1, Fpr-rs6, Gdpd2, Glp1r, Gm10340, Gm10375, Gm10406, Gm10409, Gm10413, Gm10419, Gm10670, Gm10825, Gm14632, Gm14819, Gm15085,
Gm16367, Gm16405, Gm20747, Gm20806, Gm20809, Gm20815, Gm20831, Gm20852, Gm20854, Gm20865, Gm20917, Gm21953, Gm2237, Gm3002, Gm3020, Gm3173, Gm3264, Gm3373, Gm3500, Gm3558, Gm3579, Gm3636, Gm3696, Gm3892, Gm3893,
Gm4297, Gm4567, Gm5114, Gm5458, Gm5592, Gm5622, Gm5796, Gm5797, Gm5859, Gm5891, Gm8050, Gm8267, GMCL1L, Gpnmb, Gzmk, H2-Ab1, H2-Eb2, H2-K1, H2-K2, H2-Ob, H2-Q6, Hamp, Ifi209, Ifi213, Ifitm6,
Igh-VX24, Igkv4-91, Itga9, Jak3, Krtap20-2, Krtap5-3, LOC100038947, LOC100048884, Lypd2, Map3k6, Mcm6, Mela, Mir195a, Mir200b, Mir301b, Mir499, Mir505, Mir680-1, Mir680-2, Mup2, Mup20, Mup6, Mup7, Myrip, Nek2,
Nxpe2, Nxpe4, OLFR64, Olfr908, Ooep, Or10ak11, Or10ak16, Or10d4b, Or10h1, Or10j7, Or13a26, Or14j10, Or14j5, Or14j6, Or1ad8, Or1e31, Or1j14, Or1j19, Or1o2, Or2a25, Or2ag1b, Or2d2, Or2l5, Or2t49, Or2y1g,
Or4a72, Or4a75, Or4c117, Or4c11c, Or4f52, Or4f60, Or4k1, Or4k36, Or51a25, Or51f2, Or51v8, Or52j3, Or52u1, Or56b35, Or5ac21, Or5an1b, Or5b12b, Or5d36, Or5d41, Or5g29, Or5k1b, Or5m10, Or5p55, Or5p56, Or5w11,
Or5w22, Or6c203, Or6c8, Or6k2, Or6k4, Or6z6, Or7a42, Or7g20, Or8b9, Or8d1, Or8g23, Or8g35, Or8u8, Or9g20, Or9g3, Or9m2, Pate14, Pate5, Pcp4l1, Plcxd3, Potefam3a, Ppbp, Pramel25, Pramel39-ps, Pramel48,
Pramel50, Pramel55, Prl3d3, Pttg1, Rab6b, Raet1b, Raet1e, Rbmy, Retnla, Rsl1, Scgb1c1, Semg1, Serinc2, Serpina3m, Serpinb10, Serpinb3d, Sfn, Spp1, Sh3bgrl3, Mup1, Slc4a1, Slc6a2, Slc6a20a, Sly, Smpdl3b,
Snord115, Sox11, Spag11b, Speer4d, Speer4f1, Speer8-ps1, Spink2, Sprr1a, Srsy, Ssty1, Ssty2, Sult1d1, Sva, Svs3b, Svs4, Svs5, Svs6, Syt14, Tbata, Tcea3, Tnr, Trav12-2, Trem3, Treml4, Trim29,
Unc5a, Vmn1r100, Vmn1r107, Vmn1r111, Vmn1r114, Vmn1r118, Vmn1r132, Vmn1r139, Vmn1r142, Vmn1r143, Vmn1r148, Vmn1r149, Vmn1r151, Vmn1r152, Vmn1r155, Vmn1r157, Vmn1r158, Vmn1r159, Vmn1r177, Vmn1r179, Vmn1r191, Vmn1r196, Vmn1r204, Vmn1r213, Vmn1r223,
Vmn1r246, Vmn1r34, Vmn1r75, Vmn1r93, Vmn2r-ps60, Vmn2r14, Vmn2r19, Vmn2r28, Vmn2r29, Vmn2r30, Vmn2r33, Vmn2r34, Vmn2r35, Vmn2r37, Vmn2r42, Vmn2r43, Vmn2r48, Vmn2r51, Vmn2r6, Vmn2r75, Vmn2r84, Vmn2r85, Vmn2r86, Vmn2r93, Vmn2r99,
Vwf, Wfdc10, Zbtb16, Zfp474, Zfp600, Zfp772, Zfp998, Zscan4b

Study: GSE43695
